Gene set: CPC017 HEPG2 6H-zk 164015-10.0
Species: Homo sapiens
Database: Enrichr library LINCS L1000 Chem Pert
Set type: genes differentially expressed after treatment with a drug or compound
Resource: https://clue.io/

Up-regulated or higher (43):
- BNIP3L (BCL2 interacting protein 3 like)
- KCNQ2 (potassium voltage-gated channel subfamily Q member 2)
- AQP1 (aquaporin 1 (Colton blood group))
- ATP2B1 (ATPase plasma membrane Ca2+ transporting 1)
- ADAMTS7 (ADAM metallopeptidase with thrombospondin type 1 motif 7)
- GUF1 (GTP binding elongation factor GUF1)
- C5 (complement C5)
- KCTD5 (potassium channel tetramerization domain containing 5)
- CDH3 (cadherin 3)
- CCN2 (cellular communication network factor 2)
- CADM4 (cell adhesion molecule 4)
- PLEKHH3 (pleckstrin homology, MyTH4 and FERM domain containing H3)
- ARL6IP1 (ARL6 interacting reticulophagy regulator 1)
- MVB12B (multivesicular body subunit 12B)
- CROCC (ciliary rootlet coiled-coil, rootletin)
- BCL2L10 (BCL2 like 10)
- CFH (complement factor H)
- CD80 (CD80 molecule)
- HCFC2 (host cell factor C2)
- UTP14A (UTP14A small subunit processome component)
- C1orf35 (chromosome 1 open reading frame 35)
- EN2 (engrailed homeobox 2)
- ASRGL1 (asparaginase and isoaspartyl peptidase 1)
- FBXO9 (F-box protein 9)
- JPT2 (Jupiter microtubule associated homolog 2)
- BCLAF1 (BCL2 associated transcription factor 1)
- DPM2 (dolichyl-phosphate mannosyltransferase subunit 2, regulatory)
- CDC40 (cell division cycle 40)
- GPRASP3 (G protein-coupled receptor associated sorting protein family member 3)
- SMC1A (structural maintenance of chromosomes 1A)
- CARMIL1 (capping protein regulator and myosin 1 linker 1)
- FRMPD4 (FERM and PDZ domain containing 4)
- SLC5A6 (solute carrier family 5 member 6)
- ATP2B3 (ATPase plasma membrane Ca2+ transporting 3)
- CCT2 (chaperonin containing TCP1 subunit 2)
- RBM15B (RNA binding motif protein 15B)
- TMEM109 (transmembrane protein 109)
- FFAR2 (free fatty acid receptor 2)
- CREB1 (cAMP responsive element binding protein 1)
- AVP (arginine vasopressin)
- ABCG1 (ATP binding cassette subfamily G member 1)
- ATP11A (ATPase phospholipid transporting 11A)
- CCDC59 (coiled-coil domain containing 59)

Down-regulated or lower (35):
DHRS2 CXCL2 MELK ARL3 DECR2 WASHC3 EPHB1 EIF5A QTGAL RAB27A IPO7 ABR ZSCAN2 GRK6 AGXT PMS2P5 CEP170 TEX41 IGFBP1 BICD1 FKBP4 TOP2A ASS1 KLK8 ADAM17
NMRK1 CREBBP ABCC8 HBB ARHGAP33 MTERF3 PSMC6 KLHL20 BMP3 CLEC7A
